Organism: Homo sapiens
Source: Enrichr library LINCS L1000 Chem Pert
Set type: genes differentially expressed after treatment with a drug or compound
Resource: https://clue.io/

Up-regulated or higher (91):
- HMG20B (high mobility group 20B)
- G6PD (glucose-6-phosphate dehydrogenase)
- NR4A2 (nuclear receptor subfamily 4 group A member 2)
- TTLL7 (tubulin tyrosine ligase like 7)
- LGALS1 (galectin 1)
- VAT1 (vesicle amine transport 1)
- SCGB2A2 (secretoglobin family 2A member 2)
- H1-2 (H1.2 linker histone, cluster member)
- ID2 (inhibitor of DNA binding 2)
- PCSK1 (proprotein convertase subtilisin/kexin type 1)
- CYTH1 (cytohesin 1)
- KLF4 (KLF transcription factor 4)
- CIRBP (cold inducible RNA binding protein)
- STXBP1 (syntaxin binding protein 1)
- H2BC5 (H2B clustered histone 5)
- LSS (lanosterol synthase)
- FAM50A (family with sequence similarity 50 member A)
- GSTM3 (glutathione S-transferase mu 3)
- EZR (ezrin)
- MUC1 (mucin 1, cell surface associated)
- PILRB (paired immunoglobin like type 2 receptor beta)
- ACKR3 (atypical chemokine receptor 3)
- SAT1 (spermidine/spermine N1-acetyltransferase 1)
- ACSL3 (acyl-CoA synthetase long chain family member 3)
- CDKN1C (cyclin dependent kinase inhibitor 1C)
- BTG1 (BTG anti-proliferation factor 1)
- IRS2 (insulin receptor substrate 2)
- CD9 (CD9 molecule)
- TXNRD1 (thioredoxin reductase 1)
- MAP7 (microtubule associated protein 7)
- WDR19 (WD repeat domain 19)
- MTSS1 (MTSS I-BAR domain containing 1)
- RSRP1 (arginine and serine rich protein 1)
- IDI1 (isopentenyl-diphosphate delta isomerase 1)
- H2BC8 (H2B clustered histone 8)
- EGR1 (early growth response 1)
- HMGCR (3-hydroxy-3-methylglutaryl-CoA reductase)
- CAST (calpastatin)
- TKTL1 (transketolase like 1)
- LITAF (lipopolysaccharide induced TNF factor)
- VCL (vinculin)
- FDFT1 (farnesyl-diphosphate farnesyltransferase 1)
- SGK1 (serum/glucocorticoid regulated kinase 1)
- MAGEA6 (MAGE family member A6)
- DAB2 (DAB adaptor protein 2)
- H2BC12 (H2B clustered histone 12)
- SQSTM1 (sequestosome 1)
- TUBA4A (tubulin alpha 4a)
- TRIB2 (tribbles pseudokinase 2)
- VNN1 (vanin 1)
- GABARAPL1 (GABA type A receptor associated protein like 1)
- PTGER4 (prostaglandin E receptor 4)
- SLC25A4 (solute carrier family 25 member 4)
- KIF2C (kinesin family member 2C)
- BNIP3L (BCL2 interacting protein 3 like)
- GMPR (guanosine monophosphate reductase)
- NAT1 (N-acetyltransferase 1)
- HMGCS1 (3-hydroxy-3-methylglutaryl-CoA synthase 1)
- GPNMB (glycoprotein nmb)
- CYP51A1 (cytochrome P450 family 51 subfamily A member 1)
- PRAME (PRAME nuclear receptor transcriptional regulator)
- DNAJC6 (DnaJ heat shock protein family (Hsp40) member C6)
- CCNF (cyclin F)
- TUFT1 (tuftelin 1)
- H2AC6 (H2A clustered histone 6)
- PNMA8A (PNMA family member 8A)
- ACLY (ATP citrate lyase)
- CXCL1 (C-X-C motif chemokine ligand 1)
- CTBP2 (C-terminal binding protein 2)
- SCGB2A1 (secretoglobin family 2A member 1)
- KRT7 (keratin 7)
- TNFSF10 (TNF superfamily member 10)
- PROM1 (prominin 1)
- MMP3 (matrix metallopeptidase 3)
- LGMN (legumain)
- H2BC4 (H2B clustered histone 4)
- UBE2S (ubiquitin conjugating enzyme E2 S)
- CRISPLD2 (cysteine rich secretory protein LCCL domain containing 2)
- ADD3 (adducin 3)
- VLDLR (very low density lipoprotein receptor)
- GAS1 (growth arrest specific 1)
- TACSTD2 (tumor associated calcium signal transducer 2)
- CALM1 (calmodulin 1)
- PLA2G15 (phospholipase A2 group XV)
- COL4A5 (collagen type IV alpha 5 chain)
- BTG2 (BTG anti-proliferation factor 2)
- MAGEA3 (MAGE family member A3)
- CCDC92 (coiled-coil domain containing 92)
- NR4A1 (nuclear receptor subfamily 4 group A member 1)
- SERPINI1 (serpin family I member 1)
- BASP1 (brain abundant membrane attached signal protein 1)

Down-regulated or lower (131):
- ABCC3 (ATP binding cassette subfamily C member 3)
- ABCC6 (ATP binding cassette subfamily C member 6)
- ACSL5 (acyl-CoA synthetase long chain family member 5)
- ACTA2 (actin alpha 2, smooth muscle)
- AHSG (alpha 2-HS glycoprotein)
- ALDH5A1 (aldehyde dehydrogenase 5 family member A1)
- AMIGO2 (adhesion molecule with Ig like domain 2)
- ANG (angiogenin)
- APOA2 (apolipoprotein A2)
- APOB (apolipoprotein B)
- APOC2 (apolipoprotein C2)
- APOH (apolipoprotein H)
- ARHGDIB (Rho GDP dissociation inhibitor beta)
- ASGR2 (asialoglycoprotein receptor 2)
- B3GNT1
- BATF3 (basic leucine zipper ATF-like transcription factor 3)
- BCHE (butyrylcholinesterase)
- C1R (complement C1r)
- C1S (complement C1s)
- C5 (complement C5)
- CA12 (carbonic anhydrase 12)
- CALB1 (calbindin 1)
- CAMK2N1 (calcium/calmodulin dependent protein kinase II inhibitor 1)
- CCND2 (cyclin D2)
- CD200 (CD200 molecule)
- CDH2 (cadherin 2)
- CDK1 (cyclin dependent kinase 1)
- CFI (complement factor I)
- CFLAR (CASP8 and FADD like apoptosis regulator)
- COL1A1 (collagen type I alpha 1 chain)
- COL1A2 (collagen type I alpha 2 chain)
- COL3A1 (collagen type III alpha 1 chain)
- COL6A1 (collagen type VI alpha 1 chain)
- COL6A3 (collagen type VI alpha 3 chain)
- CRYBG1 (crystallin beta-gamma domain containing 1)
- CRYZ (crystallin zeta)
- CXCL10 (C-X-C motif chemokine ligand 10)
- DIPK1A (divergent protein kinase domain 1A)
- DPP4 (dipeptidyl peptidase 4)
- EFEMP1 (EGF-like fibulin extracellular matrix protein 1)
- ENO1 (enolase 1)
- EREG (epiregulin)
- F5 (coagulation factor V)
- FABP5 (fatty acid binding protein 5)
- FCGBP (Fc gamma binding protein)
- FCGRT (Fc gamma receptor and transporter)
- FGB (fibrinogen beta chain)
- FGG (fibrinogen gamma chain)
- FHL2 (four and a half LIM domains 2)
- FKBP11 (FKBP prolyl isomerase 11)
- FLT1 (fms related receptor tyrosine kinase 1)
- GBP1 (guanylate binding protein 1)
- GBP2 (guanylate binding protein 2)
- GLRX (glutaredoxin)
- GPC3 (glypican 3)
- GPR171 (G protein-coupled receptor 171)
- GPX3 (glutathione peroxidase 3)
- GSTO1 (glutathione S-transferase omega 1)
- HERPUD1 (homocysteine inducible ER protein with ubiquitin like domain 1)
- HILPDA (hypoxia inducible lipid droplet associated)
- IFITM2 (interferon induced transmembrane protein 2)
- IGFBP2 (insulin like growth factor binding protein 2)
- IGFBP4 (insulin like growth factor binding protein 4)
- IGFBP5 (insulin like growth factor binding protein 5)
- IGFBP6 (insulin like growth factor binding protein 6)
- IGKV3-20 (immunoglobulin kappa variable 3-20)
- IGL (immunoglobulin lambda locus)
- IGLJ3 (immunoglobulin lambda joining 3)
- IGLV3-19 (immunoglobulin lambda variable 3-19)
- IL1R2 (interleukin 1 receptor type 2)
- IL2RB (interleukin 2 receptor subunit beta)
- ITIH2 (inter-alpha-trypsin inhibitor heavy chain 2)
- ITM2A (integral membrane protein 2A)
- KRT13 (keratin 13)
- KRT18 (keratin 18)
- LOX (lysyl oxidase)
- LRRC17 (leucine rich repeat containing 17)
- LY96 (lymphocyte antigen 96)
- LYZ (lysozyme)
- MAPK13 (mitogen-activated protein kinase 13)
- MDK (midkine)
- MET (MET proto-oncogene, receptor tyrosine kinase)
- MGP (matrix Gla protein)
- MRPL3 (mitochondrial ribosomal protein L3)
- MYLK (myosin light chain kinase)
- NEDD9 (neural precursor cell expressed, developmentally down-regulated 9)
- NETO2 (neuropilin and tolloid like 2)
- NME1 (NME/NM23 nucleoside diphosphate kinase 1)
- PCP4 (Purkinje cell protein 4)
- PDIA6 (protein disulfide isomerase family A member 6)
- PHLDA1 (pleckstrin homology like domain family A member 1)
- PLAAT4 (phospholipase A and acyltransferase 4)
- PLVAP (plasmalemma vesicle associated protein)
- POLE2 (DNA polymerase epsilon 2, accessory subunit)
- PON2 (paraoxonase 2)
- POSTN (periostin)
- POU2AF1 (POU class 2 homeobox associating factor 1)
- PRDX3 (peroxiredoxin 3)
- PROS1 (protein S)
- PSMB8 (proteasome 20S subunit beta 8)
- PSMB9 (proteasome 20S subunit beta 9)
- PSPH (phosphoserine phosphatase)
- PYCR1 (pyrroline-5-carboxylate reductase 1)
- RARRES2 (retinoic acid receptor responder 2)
- RASGRP1 (RAS guanyl releasing protein 1)
- RNASE4 (ribonuclease A family member 4)
- RPL38 (ribosomal protein L38)
- S100P (S100 calcium binding protein P)
- SERPINA1 (serpin family A member 1)
- SERPINE1 (serpin family E member 1)
- SHMT2 (serine hydroxymethyltransferase 2)
- SLC39A14 (solute carrier family 39 member 14)
- SLURP1 (secreted LY6/PLAUR domain containing 1)
- SORBS3 (sorbin and SH3 domain containing 3)
- SOX4 (SRY-box transcription factor 4)
- SPARC (secreted protein acidic and cysteine rich)
- SPINK1 (serine peptidase inhibitor Kazal type 1)
- SPP1 (secreted phosphoprotein 1)
- SPR (sepiapterin reductase)
- SRGN (serglycin)
- STEAP1 (STEAP family member 1)
- TF (transferrin)
- THAP11 (THAP domain containing 11)
- THBS2 (thrombospondin 2)
- TM4SF1 (transmembrane 4 L six family member 1)
- TSPAN6 (tetraspanin 6)
- TYMS (thymidylate synthetase)
- UBE2C (ubiquitin conjugating enzyme E2 C)
- VAMP5 (vesicle associated membrane protein 5)
- XBP1 (X-box binding protein 1)
- XIST (X inactive specific transcript)

Gene set: LJP006 HEPG2 24H-BI-2536-10
